Organism: Homo sapiens
Source: Harmonizome dataset Sci-Plex Drug Perturbation Signatures
Set type: drug perturbation
Association: gene-drug perturbation associations by differential expression of gene following drug perturbation
Measurement: gene expression by RNA-seq

Increased expression (500):
IMMP2L, ASH1L, BMAL2, STXBP5, COP1, XPO1, HECTD1, VCL, FGF13, SMYD3, ZRANB3, ENSA, ZNF638, DNAJC6, EVI5, DCAF6, AHCYL2, CDK6, PLCL1, NR6A1, ZCCHC7, PRIM2, BABAM2, HBG2, RHAG,
RPL32, PCYT1A, RNF217, BCR, TGFB1, CUX1, MIER1, ARL15, CDH12, MAP4K3, CPED1, RNF24, GNB1, DCP2, FCHSD2, SRPK2, ZNF207, CARD11, RSRP1, TSEN2, FAM168A, ATP2B4, UBR3, MMS22L, TFRC,
BCAP29, PEAK1, ADNP, UBE2L3, AFG2A, SDCCAG8, GAB2, HECTD4, SLCO2B1, YIF1B, CRTC1, SLC38A2, HIP1, DNAJC9, TNRC6A, ARHGEF11, CDC42BPA, LAMP2, GANAB, MYB, IGF2BP1, CSTPP1, CAMKMT, NCAM2, PTPN1,
PTK2, HS3ST3A1, PARP1, GNA12, ATM, STIL, KMT2A, RREB1, ACSM3, BSG, HNRNPU, PBK, PHTF2, SEPTIN11, MLLT10, KDM7A, MFSD2B, ERBIN, NAP1L4, SREBF2, FAM120B, CRADD, ADGRE2, LRPPRC, FOXRED1,
PPP3CA, ZFAND6, ERC1, PPP6R3, OXSR1, CLOCK, PHIP, PLEKHM2, KLHDC10, SESN1, RPTOR, VPS41, AKAP9, EDEM3, ATAD2B, KNL1, ARID2, GYPC, RYBP, FAM178B, XPO7, SRRM1, MAZ, PIP5K1B, PCMT1,
FBXW7, DTL, FBXO11, SLC39A7, CFAP70, UBA3, BST2, VTA1, HERC1, FLOT1, CLNS1A, ZFPM2, ARID3B, GALNT2, FOXK1, SSB, TRAK2, KLHL22, GON4L, EXOC6, SOS1, SON, STRBP, DHX36, ADGRB3,
CELF2, NFATC2IP, LYRM4, SLC2A13, KDM2A, KANSL3, PPP4R3B, CHML, UBE2D3, CLSTN1, C6orf89, ATRX, COX8A, SLC13A3, PGK1, KLHL5, EVL, RFX7, NUDT3, CREB1, NUP62, RBBP6, STARD3, CHD1L, POLR1B,
DLGAP3, MTDH, GNL1, NSMCE2, DTNBP1, TTC27, SNX25, MINDY3, LRP12, UBAC1, MGST3, CMBL, RBM19, TRIM44, JUP, NSD2, KPNA1, NBEAL1, ARTN, DDX39B, CAP1, RPS27A, EIF4G1, CALU, RPS19,
PKP4, RPSA, CCNF, MCM3AP, MSMO1, PPFIA1, SLC44A2, MIB1, EP400, POU2F1, PTGER3, SMC6, UQCRH, KIF18A, ITSN2, DHCR24, NCOA1, ARF1, MACF1, P4HB, ACTN4, GALNT11, MBTD1, KIF1B, COX6C,
ZDHHC3, SAMSN1, TRIM33, SNRNP48, TMEM131, RTCB, COPB2, SLC25A21, KHDC4, ZBTB20, HPRT1, CLASP2, EARS2, CD44, HS2ST1, TRIM37, RDX, NOL10, PRRC2C, ACER3, PPIG, AGAP1, HYCC1, LRIG1, MICU1,
ASPH, HPCAL1, SET, INO80, ELOVL6, RAB3GAP2, CALM1, OS9, ACVR1, YWHAE, CCDC32, GSTK1, PSMD1, TRIM38, FYCO1, PCNT, SRSF11, ZC3H13, USP33, NCOA6, BUB1, OXNAD1, SREK1IP1, PFN1, BCAS3,
RSU1, ARID1B, PIGN, RBM28, MYH9, TJP1, XPO6, CIZ1, CSNK2A2, ADIPOR2, BLTP3B, KIAA1586, NUDCD3, RNF213, DAZAP2, PHKA2, TRPS1, ARHGEF12, ASCC2, RSL1D1, NFIA, NDUFAF2, CAPZB, UBE2E1, THADA,
KCNJ14, RPS5, MYO1D, SLC12A6, ELF2, HERC4, CLCC1, ANP32B, GIGYF2, TBC1D22A, BAZ1B, LATS1, RPL35, TMEM168, BTF3L4, WAC, RIOK3, C9orf78, ZZZ3, PALB2, SPPL2A, NES, TMEM273, EMC7, FAM193A,
CD63, FOXRED2, MYADM, CS, COX4I1, TOPBP1, ZNF124, RPS2, ABCC10, SMAP2, NUSAP1, FOXJ3, CWC22, NAV1, NCK2, CCNT1, SEC14L1, ORAI2, EIF2AK2, ESYT1, TUSC3, GALNT1, ZNF83, PRKACB, BBLN,
CTCFL, TMCO1, RAB1A, NBPF11, PDXK, PIP5K1A, DMD, MCM3, RNF145, ST3GAL2, TMEM59, ITPK1, SNAP23, KIFAP3, COPG2, MIGA1, POLE, PHLDB3, MFHAS1, IPO7, DDX60L, FAM78A, VARS1, AAGAB, SASS6,
DPF3, IQGAP2, MYO18A, CLASP1, HYCC2, WDR12, STK40, TBC1D32, SCAF8, SHQ1, CHPT1, HSPA8, WDR33, POLK, PRKDC, HPS1, NONO, MAPKAPK2, SCYL2, BNIP2, COL26A1, PTGES3, LONP1, LMO4, PHC3,
ODR4, PDS5B, DEPDC5, NQO2, PCBP2, PIBF1, ATAD5, ABHD18, TACC1, RINT1, RPL10A, AP1B1, PCSK9, AGPAT3, METTL5, MELK, PRDM2, RBFOX2, REST, UTP20, LNX1, DHX9, GMEB1, ARF4, FASTKD1,
DYNC2LI1, BRWD1, FAM20B, LARP4, FAU, RPS9, POLA1, RFWD3, NUCB2, BLMH, MZT2A, RAI14, SMG6, MTOR, NUP153, WDR89, NCAPG, FKBP11, GPATCH1, AP3M2, ZNF346, WWOX, ZNF589, NFE2L2, JPT2,
TUBA1B, RHOBTB3, UBA52, EIF4B, SARS2, YRDC, SLC25A13, ACBD3, LARP4B, ATP5PB, KCNH8, TXK, CC2D1A, P3H1, CEP89, ELP2, MCPH1, QRICH1, PCED1B, B3GALNT2, HIRA, ZNF75A, MAP4, SUPT6H, LRIF1,
SLC22A23, CPSF1, LYPLAL1, GALE, SLC9D1, PSMB2, SMURF2, BCKDHB, CEP162, PRR14L, PHYKPL, PNKD, CCDC138, BOP1, TBC1D4, TMEM108, ASPM, TRA2B, DDX6, SLBP, KIFC3, HMGB2, UBE2R2, TOP6BL, CLYBL

Decreased expression (500):
ABL1, ADGRV1, KRT8, MKI67, BRAF, ARHGAP6, PDLIM5, GAPDH, FBXL13, ZFAND3, FDPS, DIAPH1, RERE, MEF2C, KPNB1, SLC25A37, HSPA5, TNIK, MUSK, HSP90B1, IGF2BP3, NCOA3, ZNF609, LDLR, CCNI,
ESYT2, PSMD5, JARID2, MBNL1, SRRM2, MAML2, TAC4, SGMS1, SCD, RIPOR3, NIPBL, RAP1B, AFF1, METTL8, ALDH1A2, NFAT5, ACAP2, CREB3L2, PTPN2, STIM1, HADHA, TASOR2, RPS6, NIBAN1, SENP6,
ATP2A2, BCL2L1, PARD3B, STAG2, SLC20A2, MARK3, NFYC, MBNL2, MAGT1, NCKAP1, SFPQ, SLC7A11, ANK1, CALR, EXOC4, AFF4, NUMB, ASAP1, CERS6, ZEB2, USP15, CPEB1, LTBP1, PTH2R, MINDY2,
KMT5B, CCM2, PPP3CC, AHDC1, ANGPT1, GATAD2A, NMT1, PSMA1, CEP192, CDKAL1, JAK2, SCARB1, NPAT, SUPT3H, SCN9A, DOCK8, UBN2, B4GALT5, CEP85L, NUP210, PICALM, NDC1, ABO, PHF20, GBE1,
YWHAQ, FAM222B, PLCB1, ZMYND8, RAB7A, CLINT1, CANX, COASY, RANBP10, TTC7B, SIK3, ARID1A, STAT3, STYXL1, NUP107, CNOT4, CAPN2, RHBDD2, UBE3D, ADAMTS3, RTN4, TMED10, PCM1, EXT1, ASCC3,
PRELID2, KPNA6, CORO1C, KIAA0319L, RSBN1L, CR1L, EIF4E, MARCHF3, EIF2B3, RPLP2, ARHGAP18, FBXO28, FLNB, IGF2BP2, WDR45, PPM1F, NEDD4, PROC, SCFD2, PACS1, OSBPL9, FOXP1, AGPAT5, BPTF, PLAGL1,
FHIT, ATP5F1B, TENM1, PIK3CB, AAK1, AP3B1, NUDC, ANTXR2, SEPTIN6, RNF138, NIPSNAP2, LMNA, CMSS1, GFOD1, CSPP1, RHD, USP9X, VPS45, STT3B, GTF3C2, TPCN1, MOB1B, GCLC, INSIG1, ITGA5,
LARS1, DPM1, MYO3B, CHD4, AFG3L2, BLM, SLC6A8, VMP1, RPL22, SZRD1, SLC1A5, OGT, ZFR, EIF3I, PTK2B, LEPROT, PLCD1, CDC45, PPIP5K2, EFTUD2, GSTP1, NSMAF, MED13, CDC25C, PSMD14,
NUFIP2, ASXL1, UBN1, PTPRA, SERP1, PIP4K2A, DENND5A, BCAT1, RPRD1A, G3BP2, RPL28, TAF1D, SLC37A3, NUP188, SPAG9, MAP2K1, DYNC1H1, RPAP2, SLC7A1, CERT1, ELOVL5, UBR1, SLC2A1, VAC14, URB1,
DNAJC7, CDC42SE2, HMGA1, TAF1, INTS6, NUP160, ATP6V0A1, ATP6V0E1, CPPED1, DCAF7, VPS35L, PLEC, WDR44, ECSIT, NFX1, ESF1, CBFB, TM9SF3, SLC38A1, SH3D19, ARHGEF2, RORA, ZC3H18, UBA2, SOS2,
PRKCB, STX8, PPP2CB, NEDD4L, GPBP1L1, QKI, RC3H2, TRIM24, DPP9, SLC3A2, HBE1, TMEM87A, ABCC4, BIRC6, RCC1, SBF2, ST8SIA6, DNM2, DNAAF9, NSUN2, NAA50, TFDP1, SYNJ1, CASP2, MED27,
UCHL5, NMRAL1, RFC2, DHCR7, MEIOB, VPS35, AGAP3, RPRD2, NCAPG2, REPS1, KATNBL1, RCOR3, BTAF1, NSUN4, STT3A, TM9SF4, LYN, SEC24D, ODF2, TIMM44, SRP72, CTBP2, SPTBN1, NDUFAF6, SKP1,
TAF8, NOL9, RAD23A, CHCHD3, NOL11, ERP44, EYA3, KIAA0232, TUBD1, S100PBP, MAN1A2, HSPA9, SEC24A, RACK1, MTCL2, GNPAT, ELOF1, KANK2, ALG13, CNNM2, ASF1B, UBXN4, MAP7, CARD8, RRAS2,
TULP3, LCOR, IPO9, AKAP8, BRCA1, ZCCHC10, LMBR1, PRNP, DSG2, PFDN2, ZC3HC1, COLGALT2, PKM, SNTB2, ARHGAP11A, NSUN6, RAD9A, CHLSN, IGFBP4, PAFAH1B1, TBL1X, KIF14, GNPDA1, MPZL1, PPP1R12A,
PRKRIP1, OSBPL8, ZWILCH, LTN1, RBPJ, LCORL, EIF2S3, PROS1, SCML2, TP53BP1, CHD9, CFAP161, ANXA2, BLTP3A, WARS1, COPE, ATG10, LRP10, RAPGEF1, NRF1, DNAJC11, CYTH3, PDXDC1, BRK1, STK24,
LRP8, MRPS5, CDK13, ZNF3, AMOTL1, CDK12, SKA2, DHX29, SLC24A4, PTPRS, BCOR, LRSAM1, EPC1, ANKRD10, ATG4C, UGGT2, STIP1, NUMA1, TMEM181, H3C4, HNRNPR, DHX32, CFDP1, RAP1GDS1, TPX2,
AUH, PDSS1, KDM5B, YTHDF3, FBXL17, EMC8, MRPS35, RNF149, AK1, UBR2, XIAP, ANP32A, TEAD1, QSER1, IREB2, SCAND3, HSD17B4, LLGL2, OSTC, PLOD1, SPRED2, GNGT1, WWC2, RAB5A, FBXW11,
TGFBR1, USP54, EGLN1, METTL16, SMPD4, RCL1, NGLY1, GART, TNFAIP8, KNTC1, CCDC18, USP20, NMNAT1, MSL2, NPC1, TANGO6, LNPEP, NDUFS4, GARRE1, MGAT5, COG4, UBE2Z, PPP2R2A, GRK3, DRC8,
SAR1B, CHEK2, TACC3, FAM117B, ATXN7L1, PARD6B, GFM1, IL6ST, PELI1, KDM1A, NOL4L, NPEPPS, AMBRA1, ACYP2, ZFYVE28, BLVRB, SNX2, RBM15, RNASE12, SPATS2L, TMEM39B, KIF5B, CTNNB1, TMEM116, CLIP1,
CLIC4, DGCR2, TMEM131L, DNAJA1, LSG1, ASCC1, FAM234A, RPL12, OXCT1, RPL7A, SEMA3A, FXR1, GAB3, TIMP1, SNRPG, CD58, MTCH2, DOP1A, HSP90AB1, PPP4R1, MTREX, TRAPPC8, RPS7, KIF18B, LRRC8B

Gene list: K562_Valproic acid sodium salt_10µM_24h
Valproic acid sodium salt 10µM perturbation in K562 cell line at 24h timepoint (Sci-Plex)
